Organism: Homo sapiens
Source: CM4AI KOLF21J CRISPRi Gene Perturbation Atlas, Harmonizome

Up-regulated genes (240):
TNFSF10, TLR7, HMGCS2, RHBG, ANKRD34A, TEX53, CCDC27, MRPL38, KIRREL1, PCDHGA12, VN1R1, IMMT, GRAPL, HSD17B1, ESM1, BTNL2, GALNT15, PPFIA1, BMPR1B, INHBC, C2orf78, CCDC198, SPMIP3, PCDHA6, OCM,
ARX, PCDHA9, SYNM, OAS1, GJA5, NR1I3, TPSD1, KRTCAP2, RHOG, MEIKIN, PRB4, ZNF697, ERAL1, SPATA4, MINAR2, SLC22A8, NLRP6, CYP2A6, MT1E, KCNA2, LRRTM1, NDC80, CYP4A22, FMO1, DYNC1LI2,
CHCHD4, RANBP9, KIAA1143, RNF44, LRRC36, GOLGA6L4, FGL2, REEP1, ARHGAP30, VAV1, GSDMB, GLRA2, FRG2C, DNAH1, BMP5, RNASEL, FOSB, CUX2, TSNAXIP1, VAX2, ZNF804A, CYP2C8, SLC22A16, PSORS1C2, C20orf202,
GDNF, OSGIN1, UFD1, LGSN, TBX6, C11orf97, ATP13A2, OOSP3, LY86, TTC29, PTGES2, C6orf118, RNF157, RAB24, POU3F2, BARX2, KCNA3, LRRC8E, ZNF653, IFNL3, ATRAID, RPL36, SHISA3, CDC42EP1, PATE2,
PTPN18, PIGZ, NSG2, RC3H2, SRSF10, ERI1, TMEM178B, SLC2A9, PDILT, ANXA11, ANGPTL2, NHLRC1, TRIM55, CBX4, PAK2, FAM90A11, INSYN1, NT5C1B, TRPV3, TTBK2, HBA2, THEM5, TFAP4, ADCY10, PLD1,
SPG21, CLEC2L, CYP26B1, LRRC31, SBNO2, PPP1R14D, ID4, LRRC14, NRN1, PLCH1, CCND1, FRMD6, EVI2A, EIF2S3B, CHP2, CTSF, NUP210L, CFAP97D1, YPEL4, MS4A15, LMNTD2, CALR3, MCAT, SLC4A9, BORCS6,
EGR2, EFEMP2, TTPA, HLF, TEKT5, TMPRSS6, LILRA4, CYP4F8, TCAP, DNAJC5G, NUP88, TACR2, PLA2G4D, BHLHA9, TMEM245, PROC, APOBEC4, GNL1, AMN, B3GNT3, DMAP1, MCCD1, TLE6, GPT, CNGA4,
MPPED1, CNBD1, JAML, LYZL4, CEACAM16, GPR101, SPDYE4, HKDC1, TRIM77, RHOXF2B, UTS2, CLEC6A, TMEM225B, CACNG3, EFCAB14, TP53I11, NET1, DDX18, CLRN1, TMOD4, PRICKLE4, PNLDC1, SLC22A9, MSX1, POPDC2,
PIGA, RHOXF2, VANGL1, NLRP10, KCNE1, SHE, S100B, CLCF1, PGM5, OAZ3, MYO18B, BSX, STMND1, EPPIN, SPINK1, ITIH2, NOTUM, ANGPTL7, GPHRB, RBP4, SNX17, ASB17, C8orf74, DDX47, ENTR1,
LONRF3, PDIA2, VIPR1, CRYGA, SH2D5, TRIM72, BEST4, HSPB6, PPM1M, USP26, C11orf91, TGM6, TNFRSF18, GRXCR1, DPH5

Silenced gene: CLDND1
